Gene list: CRCGN016_MCF10A.TP53.M_24H:H14
Species: Homo sapiens
Database: Harmonizome dataset Carcinogenome Chemical Perturbation Carcinogenicity Signatures
Description: barium chloride dihydrate 33.99 um perturbation at 24 h in MCF10A.TP53.M (Carcinogenome)
Set type: small molecule perturbation
Association: gene-small molecule perturbation associations by differential expression of gene following small molecule perturbation
Measurement: gene expression by L1000 assay

Increased expression (4):
PPARG, VGLL4, SH3BP5, ALDOC

Decreased expression (15):
PCNA, HSPA8, SNRPB2, PANK2, RALGDS, TRIB3, G3BP1, DDRGK1, NSFL1C, CDS2, CRNKL1, CRK, SNRPB, MTERF3, TMEM230
